Screen: Increased resistance to virus in UM-UC-4, Virus: SARS-CoV-2/SB3-TYAGNC 0.001 MOI
Species: Homo sapiens
Database: BioGRID ORCS
Description: A genome-wide CRISPR screen was carried out to select for host factors required for SARS-CoV-2 cytotoxicity. Positive hits were identified using a modified quantitative genetic interaction (qGI) scoring method.  None of the identified gene hits selected by SARS-CoV-2 exposure were identified as essential fitness genes in the accompanying cell-essential CRISPR screen in the same cell line. (Virus exposure for 23 days at MOI = 0.001.)
Cells: UM-UC-4 (Bladder Carcinoma)
Setup: Virus Exposure, 23 Days, Virus: SARS-CoV-2/SB3-TYAGNC 0.001 MOI
Phenotype: response to virus
Library: Toronto Knockout version 3 (TKOv3) (CRISPRn, knockout, Cas9)
Format: Pool, positive selection
Genes scored: 17812
Analysis: Quantitative genetic interaction (qGI) method (Chan, 2022)
Hit criterion: Score.1 (Differential score) > 0.0 AND Score.2 (FDR) < 0.1
Study: Chan K (2022), PMID 36597481

Hits (1):
- ACE2 (angiotensin converting enzyme 2): Differential score 0.913
